GSE157585 Metformin ResTrain16wk Hs Muscle
Homo sapiens, Enrichr library Diabetes Perturbations GEO 2022

Study: GSE157585
Set type: genes differentially expressed in disease samples or models against controls
Resource: https://appyters.maayanlab.cloud/#/Gene_Expression_T2D_Signatures

Up-regulated or higher (178):
FAM90A1, NKG7, SACK1D, TRIM46, TPTE2, RMI2, HOXD9, FABP7, GBP7, FCGR3A, GBP5, GABRA1, SIGLEC7, CACNA1F, SOCS3, PYCARD, HLA-DQA2, VMO1, CACNA1E, CTSG, CKLF-CMTM1, TGFBR3L, S100B, PLPPR5, LY6H,
CD2, CARD9, CCDC92B, ADAM18, CDKL4, MAB21L2, HCAR2, CCR5, BEX5, BATF3, HOXD3, ELFN2, GIMAP1-GIMAP5, TWIST2, GZMB, PCDH8, ADGRG5, EGR2, PRR5L, CD1E, FBXO39, ALX1, NPIPA8, TUBA4B, SIT1,
BRDT, GFI1, CA12, KCNK1, KCNE5, TFF3, NYAP1, TGFA, GCOM1, BUB1B-PAK6, SERPIND1, GBP1, TSPEAR, CD86, LRRC61, GSDMC, MSMP, CD8B, DRD5, NUTM1, ETV4, PRRX2, ZNF683, RAB38, SASH3,
IL18RAP, CRTAM, CYP21A2, GSTT1, CCL13, DBX1, FOXJ1, SH2D7, UBD, DUXA, TVP23C-CDRT4, CBLN4, ACTL10, KIAA0319, CLEC9A, SH2D2A, C4B, FER1L6, PRR32, NKD2, ROPN1B, KIFC1, MKI67, FAM216B, TMEM171,
FOXD1, CHRNE, JAKMIP1, RDH8, AZU1, VSTM2L, NBPF26, RUMY4, PABPC1L2A, DQX1, LYPD6, GZMH, RIMBP2, SFRP5, NPPC, AHRR, SLC44A5, CD52, F2RL2, KLK4, NPIPA3, NPTX1, OLIG1, CAPN14, OR2I1,
SP9, HLA-DOB, CD247, PTPRCAP, FCER2, TIGIT, PVALB, ANKRD33B, ADAM12, DHRS9, CLDN1, FCRL6, DMRT1, PDZRN4, CTAG2, HCN4, PRND, GYG2, TBC1D3C, IRF8, MAP1LC3BP1, SPATA31F3, FOXE1, AZGP1, TP53TG3D,
ANGPTL7, TBX21, LGALS12, FAM228A, ANLN, NGFR, E2F7, BMP3, TPSD1, RASGRP1, CCL18, LPAR5, CXCL9, TMEM61, CD177, BCO1, GZMM, CXCR5, F8A3, DNAH8, CDC20, CD40LG, FRMD1, SEMA3A, CPXM1,
KLRB1, CXCL3, SOWAHD

Down-regulated or lower (150):
- CA9 (carbonic anhydrase 9)
- HS3ST3A1 (heparan sulfate-glucosamine 3-sulfotransferase 3A1)
- PCSK1N (proprotein convertase subtilisin/kexin type 1 inhibitor)
- SDR16C5 (short chain dehydrogenase/reductase family 16C member 5)
- EIF1AY (eukaryotic translation initiation factor 1A Y-linked)
- TMEM278 (transmembrane protein 278)
- DDX3Y (DEAD-box helicase 3 Y-linked)
- EDAR (ectodysplasin A receptor)
- CST1 (cystatin SN)
- TAS2R19 (taste 2 receptor member 19)
- HLA-DRB4 (major histocompatibility complex, class II, DR beta 4)
- S100A8 (S100 calcium binding protein A8)
- TOPAZ1 (testis and ovary specific TOPAZ 1)
- NLGN4X (neuroligin 4 X-linked)
- TNFRSF6B (TNF receptor superfamily member 6b)
- KDF1 (keratinocyte differentiation factor 1)
- KRT14 (keratin 14)
- GLUD2 (glutamate dehydrogenase 2)
- AMY2A (amylase alpha 2A)
- CHMP4C (charged multivesicular body protein 4C)
- MCEMP1 (mast cell expressed membrane protein 1)
- NEU4 (neuraminidase 4)
- COL22A1 (collagen type XXII alpha 1 chain)
- TTBK1 (tau tubulin kinase 1)
- CMTM2 (CKLF like MARVEL transmembrane domain containing 2)
- CTAGE8 (CTAGE family member 8)
- SPOCK3 (SPARC (osteonectin), cwcv and kazal like domains proteoglycan 3)
- CXCL17 (C-X-C motif chemokine ligand 17)
- KRTAP4-16 (keratin associated protein 4-16)
- MFAP3L (microfibril associated protein 3 like)
- SLITRK4 (SLIT and NTRK like family member 4)
- IBSP (integrin binding sialoprotein)
- KRT6A (keratin 6A)
- OPCML (opioid binding protein/cell adhesion molecule like)
- OGDHL (oxoglutarate dehydrogenase L)
- HUS1B (HUS1 checkpoint clamp component B)
- SMKR1 (small lysine rich protein 1)
- UTY (ubiquitously transcribed tetratricopeptide repeat containing, Y-linked)
- DAW1 (dynein assembly factor with WD repeats 1)
- CEACAM16 (CEA cell adhesion molecule 16, tectorial membrane component)
- TRPM5 (transient receptor potential cation channel subfamily M member 5)
- KRT31 (keratin 31)
- CYP8B1 (cytochrome P450 family 8 subfamily B member 1)
- SIK1 (salt inducible kinase 1)
- ADGRG3 (adhesion G protein-coupled receptor G3)
- CGB3 (chorionic gonadotropin subunit beta 3)
- UBQLNL (ubiquilin like)
- TBL1Y (transducin beta like 1 Y-linked)
- KRT13 (keratin 13)
- PI3 (peptidase inhibitor 3)
- GNRH2 (gonadotropin releasing hormone 2)
- TMC1 (transmembrane channel like 1)
- GDF7 (growth differentiation factor 7)
- RASL11B (RAS like family 11 member B)
- LRRC36 (leucine rich repeat containing 36)
- DCD (dermcidin)
- HBA1 (hemoglobin subunit alpha 1)
- CD207 (CD207 molecule)
- RPS4Y1 (ribosomal protein S4 Y-linked 1)
- LHFPL4 (LHFPL tetraspan subfamily member 4)
- ZFY (zinc finger protein Y-linked)
- HPR (haptoglobin-related protein)
- NRXN3 (neurexin 3)
- LRRC15 (leucine rich repeat containing 15)
- MEP1B (meprin A subunit beta)
- FBN3 (fibrillin 3)
- RPL9 (ribosomal protein L9)
- NEFM (neurofilament medium chain)
- HYAL4 (hyaluronidase 4)
- HES2 (hes family bHLH transcription factor 2)
- NAA11 (N-alpha-acetyltransferase 11, NatA catalytic subunit)
- TMSB4Y (thymosin beta 4 Y-linked)
- AADACL3 (arylacetamide deacetylase like 3)
- PRG4 (proteoglycan 4)
- SPINK5 (serine peptidase inhibitor Kazal type 5)
- ANTXRL (ANTXR like)
- OCM (oncomodulin)
- SLC46A2 (solute carrier family 46 member 2)
- SELE (selectin E)
- HBA2 (hemoglobin subunit alpha 2)
- VPREB3 (V-set pre-B cell surrogate light chain 3)
- WNT7A (Wnt family member 7A)
- KRT81 (keratin 81)
- TFCP2L1 (transcription factor CP2 like 1)
- S100A9 (S100 calcium binding protein A9)
- WDR87 (WD repeat domain 87)
- BCL2L2-PABPN1 (BCL2L2-PABPN1 readthrough)
- RERGL (RERG like)
- PIWIL2 (piwi like RNA-mediated gene silencing 2)
- SPAM1 (sperm adhesion molecule 1)
- LCN8 (lipocalin 8)
- P2RX3 (purinergic receptor P2X 3)
- TRPV5 (transient receptor potential cation channel subfamily V member 5)
- BCL2L14 (BCL2 like 14)
- CLEC4F (C-type lectin domain family 4 member F)
- SPRR3 (small proline rich protein 3)
- GNG13 (G protein subunit gamma 13)
- RNF182 (ring finger protein 182)
- TOX (thymocyte selection associated high mobility group box)
- PPBP (pro-platelet basic protein)
- CRLF2 (cytokine receptor like factor 2)
- FOXC2 (forkhead box C2)
- ZNF536 (zinc finger protein 536)
- SFN (stratifin)
- PDILT (protein disulfide isomerase like, testis expressed)
- URGCP-MRPS24 (URGCP-MRPS24 readthrough)
- NKX6-2 (NK6 homeobox 2)
- CAPN9 (calpain 9)
- CYP1A1 (cytochrome P450 family 1 subfamily A member 1)
- CRIP3 (cysteine rich protein 3)
- PAPPA2 (pappalysin 2)
- KRT4 (keratin 4)
- FAM3B (FAM3 metabolism regulating signaling molecule B)
- NKAIN3 (sodium/potassium transporting ATPase interacting 3)
- TAC3 (tachykinin precursor 3)
- HBB (hemoglobin subunit beta)
- SIX3 (SIX homeobox 3)
- ESRP1 (epithelial splicing regulatory protein 1)
- HSPE1-MOB4 (HSPE1-MOB4 readthrough)
- CGB5 (chorionic gonadotropin subunit beta 5)
- DNAAF3 (dynein axonemal assembly factor 3)
- GJB4 (gap junction protein beta 4)
- LGALS7B (galectin 7B)
- USH2A (usherin)
- CEACAM4 (CEA cell adhesion molecule 4)
- KLKB1 (kallikrein B1)
- SLC6A15 (solute carrier family 6 member 15)
- CBLN2 (cerebellin 2 precursor)
- TCF24 (transcription factor 24)
- TMEM26 (transmembrane protein 26)
- CHRNA5 (cholinergic receptor nicotinic alpha 5 subunit)
- TM4SF20 (transmembrane 4 L six family member 20)
- RGPD2 (RANBP2 like and GRIP domain containing 2)
- OR3A3 (olfactory receptor family 3 subfamily A member 3)
- FAM149A (family with sequence similarity 149 member A)
- ZP3 (zona pellucida glycoprotein 3)
- CRYM (crystallin mu)
- NELL1 (neural EGFL like 1)
- IL1RN (interleukin 1 receptor antagonist)
- ASB9 (ankyrin repeat and SOCS box containing 9)
- UPK2 (uroplakin 2)
- IRX5 (iroquois homeobox 5)
- USP9Y (ubiquitin specific peptidase 9 Y-linked)
- PCDHB15 (protocadherin beta 15)
- NCKAP5 (NCK associated protein 5)
- AGTR2 (angiotensin II receptor type 2)
- GLIS1 (GLIS family zinc finger 1)
- TRPV6 (transient receptor potential cation channel subfamily V member 6)
- KERA (keratocan)
- KRT5 (keratin 5)
